# tetracaine-2888

Organism: Homo sapiens
Source: Harmonizome dataset CMAP Signatures of Differentially Expressed Genes for Small Molecules
Set type: small molecule perturbation
Association: gene-small molecule associations by differential expression of gene following small molecule perturbation
Measurement: gene expression by microarray

Increased expression (100):
ABCD4, AKAP1, AMACR, ARC, ATP6V0A2, BLNK, CACNA1H, CD96, CFAP45, CIDEB, CORO1B, CYP2C9, DAAM2, DDX60, DMRT1, DOCK10, DST, DTNB, DYNC1LI2, ENO3, FBXL15, FLJ22184, FOXI1, FRMD4A, FXR2,
HYAL3, IQSEC2, ITM2C, KIAA0319L, LHX1, LMNA, LRFN3, LTB4R, MAFF, MAL, MAPK11, MAPK8IP2, MAPRE3, MYH14, MYOF, NALF1, NDRG1, NFKB2, NIPAL2, NPFFR1, NPIPB3, NR4A2, NRTN, NUMA1, NUP88,
OBSCN, OTULINL, OXCT2, PDGFB, PENK, PKD1, PLK3, PPFIBP2, PRAMEF11, PSCA, RAP2B, RELB, RHOH, RPL23AP32, RPS6KA2, RTN2, S100A8, SAT1, SC5D, SDC2, SEMA6B, SFI1, SKIC8, SLC23A2, SLC25A23,
SLC48A1, SLC4A7, SLN, SRCAP, SSX1, STAB1, STIM1, SYDE1, TAOK2, TGFB2, THBS3, TMEM63A, TPMT, TRIL, TRIO, TRPC1, TSC22D2, TTYH1, UCHL1, VAMP5, XYLB, YOD1, YPEL1, ZNF419, ZNF862

Decreased expression (97):
TH, SETD1A, ERN1, RETN, RNASE2, TRAF6, PWAR5, ALPK1, DVL1, SLIT2, POLM, UPP1, SSBP3, PRRG4, CLCN6, TUBA3C, ACAD10, PORCN, PRR14L, ABCC2, RNF39, TFF2, KLF7, FAM53B, TGFB1I1,
MPP3, GPRIN2, CXXC4, MMD, SCML2, IL22, FLT4, CFAP70, C14orf93, CCDC85C, GPATCH3, KRT13, INCENP, ABI3BP, ABTB2, VEGFC, WDR76, ASB1, CORO7, ACTG2, STX1A, TAOK1, RYR1, AGPAT3, SLC7A2,
RPAP1, ALS2CL, H2BC17, LYL1, ZC3H3, MVP, PEX26, PRSS16, SLC22A14, TM6SF1, TUT1, OVGP1, CHML, GK2, XRCC2, SECTM1, USP20, TTLL1, STAG3L1, ZSCAN26, TBL1Y, PLEKHO2, EDAR, IFT54, AMT,
FBXL2, TNS2, SLC35C1, ASIC3, MMRN2, NDST2, RPL10L, SGK2, H2AC18, ZNF639, ARHGAP10, KLRG1, FAM76A, AGMAT, MYOZ3, YY2, CBX8, PLPPR1, EXOC6B, XAB2, HOXC4, NME5
